Organism: Homo sapiens
Source: Harmonizome dataset LINCS L1000 CMAP Signatures of Differentially Expressed Genes for Small Molecules
Set type: small molecule perturbation
Association: gene-small molecule associations by differential expression of gene following small molecule perturbation
Measurement: gene expression by L1000 assay

Increased expression (19):
ADAM9, ARHGAP29, CEBPA, CORO1A, CYP2J2, GALNT6, GLRX, IER3, LRRC17, MLLT11, NMU, NUCB2, PLIN2, SAT1, SCGB2A1, SEL1L3, SOX9, TNNT1, TSPAN4

Decreased expression (5):
- ATF5 (activating transcription factor 5)
- HOXA10 (homeobox A10)
- LTF (lactotransferrin)
- MMP12 (matrix metallopeptidase 12)
- TNC (tenascin C)

Gene set: BRD-K10010115_-666_HT29_6.0_h_10.0_um
